Organism: Homo sapiens
Source: Harmonizome dataset Tahoe Therapeutics Tahoe 100M Perturbation Atlas
Set type: drug perturbation
Association: gene-drug perturbation associations by differential expression of gene following drug perturbation
Measurement: gene expression by RNA-seq

Increased expression (100):
FN1, MT2A, GAPDH, AKAP12, SERPINE1, HMGA2, MAP4K4, TGM2, SMAD3, SDK1, HIPK2, ABTB2, CAMK1D, FTH1, COL7A1, GRB10, FAM20C, TIMP1, PITPNC1, PKM, GPRC5A, MYC, GFPT2, PMEPA1, HMGA1,
FTL, IMMP2L, LOXL2, MYO10, MAGI2, NTN4, TANC2, GAREM1, NRG1, MTSS1, ANGPTL4, SIPA1L1, RPS19, NCOR2, AGAP1, PCBP2, TMSB10, ECE1, PPFIBP1, SEPTIN9, PHLDA1, NAV1, LHFPL2, EEF2, TGFB1,
LRMDA, TBC1D8, LAMC1, NDRG1, ITGA2, WLS, MACF1, ITPR1, TIMP2, MARCKS, RPLP1, CLMP, RNF213, RNF144A, DIP2C, FLNA, ZNF469, NRP1, RPL36, KSR1, BASP1, MYH9, PRKCA, LOC112694756, DNER,
POTEF, PDLIM5, FHL2, ZC3HAV1, HDAC4, CDK6, HS2ST1, SVIL, MAML2, HSP90AA1, GLIS3, LOX, ANTXR2, B2M, APLP2, MT1X, EXT1, TMEM164, PRSS23, RBMS1, ATXN1, LOC102724023, CUX1, GALNT18, ICAM1

Decreased expression (100):
HSP90B1, GOLGA4, HSPA5, CXCL8, RAB1A, IGFBP3, PDE4D, FNDC3B, P4HB, SEC31A, OSMR, DSCAM, MON2, NAMPT, RBM39, COPA, TAS2R14, RBMS3, GFPT1, CANX, TTC3, ERO1A, CALU, IQGAP1, SETD5,
AKAP9, PTGS2, KDM2A, NPC1, DLG1, SRP54, UBR5, HERC4, LMAN1, DDIT3, LRRC49, USP34, KMT2C, SPAG9, HDLBP, TMEM263, COG5, NBAS, HM13, SEPTIN2, BLZF1, PDIA3, ANKRD17, NF1, BIRC6,
SUCO, YME1L1, USP15, RICTOR, OGA, COPB1, KDM3A, CNOT2, SEC22A, GOLGA3, PRRC2C, SLC5A3, SEC24A, ASH1L, SBF2, MORF4L2, SEC24D, TRPC4AP, GCC2, MRPS6, ITCH, NGLY1, MEF2A, PIK3C2A, SEC23A,
ZFC3H1, DENND4A, ZCCHC7, CD109, ARIH1, EIF2AK3, RABGEF1, USP3, LCORL, ANKIB1, ZFAND3, HNRNPC, HDAC9, RAB5A, OXSR1, KANSL1, BMAL2, FNIP1, MINDY2, SOD2, ATP13A3, LIMCH1, BACE2, IBTK, AHR

Gene list: Allantoin_NCI-H1792
Allantoin perturbation in NCI-H1792 cell line (Tahoe Therapeutics)
